# MGS1491 Murine soleus calpain3 KO C3KO age11to12mo v age2to3mo GSE33931

Organism: Mus musculus
Source: Enrichr library SysMyo Muscle Gene Sets
Set type: genes differentially expressed in disease samples or models against controls
Resource: http://sys-myo.rhcloud.com/

Up-regulated or higher (185):
Abcg2, Ablim1, Acer2, Actr3b, Adgrg2, Adh1, Agrp, Amph, Amy1, Ankrd1, Ankrd2, Aopep, Arfgap3, Arhgap24, Arhgdig, Arl6ip5, Armh4, Arrdc2, Atf3, Atp1a1, Atp6ap2, Atrnl1, Bag1, BC048679, Bltp3b,
Bmp2k, Camta1, Ccl11, Cd151, Cdc50b, Cdkl1, Cds1, Cela1, Ces5a, Cidea, Clic4, Cmas, Cnksr1, Cry2, Cryab, Csrp3, Cst6, Ctla2a, Cyfip2, D630024D03Rik, Dct, Dmpk, Dmwd, Dmxl2, Dnaja4,
Dnajb9, Dok7, Dusp18, Ehd4, Ell2, Enah, Ephx1, Erbin, Esrrb, Fam107a, Fam117b, Fam234a, Fam241b, Fas, Fbxw11, Fem1c, Fgf1, Gabarapl1, Galnt15, Gm13889, Gm4204, Gpat3, Gpr160, Gsta2, Gsto1,
Gusb, Gzf1, Hectd2os, Hfe, Hpn, Hspa1a, Hspa1b, Hspa1l, Hsph1, Htatip2, Il33, Klf5, Klhl40, Lamc2, Ldaf1, Ldlrad3, Lgals3, Lmcd1, Lmod2, Lonp2, Macf1, Mafk, Mamdc2, Map3k6, Mib1,
Micall1, Midn, Mknk2, Mrap, Musk, Mustn1, Mvp, Myh10, Myh14, Myh3, Myo18a, Myom3, Nckap5, Ndrg4, Nfatc2, Nol3, Nop2, Npnt, Tec, Osbpl3, Osbpl8, Otulin, P3h2, Pacrg, Parp4,
Per2, Perm1, Pkp2, Pkp4, Pmm1, Popdc3, Prkd1, Prkg2, Psmd5, Rab11fip5, Rab15, Rai14, Rbm45, Rcan1, Rgcc, Rnf115, Rnf144b, RP24-174O2.6, RP24-363O21.3, Saraf, Scaf8, Scube2, Serpinb8, Serpine1, Shisa3,
Slc12a7, Slc1a1, Gda, Slc2a1, Slc66a2, Slc8a3, Slco3a1, Smtnl1, Snx4, Xdh, Srxn1, Sulf2, Sult1a1, Supt3, Tceal7, Tiam2, Tmco4, Tnfrsf12a, Trim54, Tspan3, Ttc9, Ubxn4, Uck2, Urgcp, Usp2,
Usp28, Uvrag, Wfs1, Xab2, Xrcc5, Zfp418, Zfp697, Zfp770, Zmat3, Zp2

Study: GSE33931
